ZNF804B
Homo sapiens, CM4AI KOLF21J CRISPRi Gene Perturbation Atlas, Harmonizome

Up-regulated genes (215):
A1CF, ACER1, ACKR2, ACTA2, ADCY4, ADGB, ADRA2A, AGAP2, AKAIN1, ALOX15, AMIGO1, AMN, ANKRD53, AP1S2, APBA3, APOL4, APOLD1, AQP1, AQP6, ARMCX5-GPRASP2, ASCL5, ATP10B, ATP1B3, ATP2B3, BIN2,
BNC1, BRPF3, C11orf16, C16orf82, C2CD3, C2CD4B, C9orf152, CADM1, CALHM3, CBLL1, CBLL2, CCDC110, CCDC73, CD164, CD6, CDH10, CDH17, CDK5R2, CFI, CIMIP4, CLEC4A, COL19A1, CPA2, CPHXL, CRYBB2,
CSF1R, CTNNBIP1, CTXN2, CXCR5, CYLC1, CYP1A2, CYP2C19, DDI2, DEDD, DEFB131B, DKK2, DLGAP1, DNAAF6, DNAJC22, DRC5, DUSP26, EPGN, EXOC1L, F2, FAM81B, FATE1, FBXO44, FBXO47, FIBIN, GARIN2,
GATA1, GNA15, GNAT2, GNAT3, GOLGA6B, H2BK1, HAO1, HBG2, HBZ, HHLA2, HORMAD1, HSF5, HTR3E, ICAM4, IFT80, IL12RB1, IL31RA, IRX3, ITGB7, ITIH2, JARID2, KLK6, KY, LBHD1, LGI1,
LIN7B, LKAAEAR1, LMX1A, LOC122539214, LRIF1, LRRC40, MB, MCCD1, MGAM2, MIP, MOBP, MT1A, MYL4, NAGK, NEIL3, NKPD1, NLRP1, NLRP5, NLRP6, NMUR1, NT5C1B, OR14A16, OR2A1, OR51L1, OR52P1,
OR56A1, OR5V1, PARP3, PBDC1, PDCD1LG2, PDE1B, PFN4, PGPEP1L, PLN, PPARGC1B, PPEF1, PPP1R3G, PRCD, PRDM6, PRDM7, PRICKLE4, PROS1, PRSS50, PRTN3, PSCA, PSD2, PSMC4, PTCRA, PTPN22, PUM2,
RBM48, RFPL2, RHAG, RNASE12, RSKR, S100A9, SATL1, SCGN, SGCG, SH3RF1, SIGLEC9, SIGLECL1, SLC17A6, SLC36A2, SLC39A4, SLC39A5, SLC43A3, SLC7A13, SLFN11, SLFN12L, SMIM35, SMIM47, SMLR1, SPATA46, SPI1,
SPMIP9, SSMEM1, STEAP4, SYCP2, SYT15, TACC1, TAL2, TAS2R19, TBC1D10C, TBC1D28, TBC1D3I, TBX20, TCN1, TDRD1, TEX10, TFAP2A, TGFBR3, TGM7, TMEM156, TMEM238L, TMEM25, TMEM71, TMPRSS11B, TMPRSS11E, TMPRSS6,
TNR, TP53TG5, TREH, TRIML1, TRPC7, TRPM8, TRPV6, TSPAN19, TUBA8, VXN, ZAR1L, ZBTB42, ZEB1, ZIM2, ZPLD1
